Organism: Homo sapiens
Source: Enrichr library Drug Perturbations from GEO
Set type: genes differentially expressed after treatment with a drug or compound
Resource: http://www.ncbi.nlm.nih.gov/geo/

Up-regulated or higher (326):
AK3, AMZ2, ANXA4, ARL6IP5, ARLN, ATF3, ATP5F1E, ATP5ME, ATP5MF, ATP5MG, ATP5MJ, ATP5MK, ATP5PD, ATP5PF, ATP6AP2, ATP6V0C, ATP6V0E1, ATP6V1E1, ATP6V1F, ATP6V1G1, ATRAID, B2M, BASP1, BCAP31, BEX3,
BLOC1S2, BNIP3L, BRK1, C12orf57, C19orf53, CCNDBP1, CD164, CD59, CD63, CDC50A, CDIPT, CDKN1A, CERS2, CHCHD2, CHMP2A, CHMP5, CHN1, CIAO2B, COX4I1, COX5B, COX6A1, COX6B1, COX6C, COX7A2, COX7C,
COX8A, COXFA4, CSRP1, CTSB, CXCL8, DAD1, DCN, DCTN3, DCTN6, DDOST, DSTN, DUSP1, DYNLRB1, DYNLT3, EEF1B2, EEF1G, EGR1, EIF4A2, ELOB, EPAS1, FAM162A, FAS, FAU, FBLN5, FDXR,
FGF7, FHL2, FTH1, FTH1P5, FTL, GABARAP, GABARAPL2, GADD45A, GAPDH, GDF15, GET1, GNG11, GPRC5A, GPX1, GPX4, GSTM3, GTF3C6, H1-2, H2AC19, H2AC6, H2BC12, H2BC12L, H2BC5, H2BC6, H2BC7,
H2BC8, H3P6, HBEGF, HEXB, HINT1, HLA-A, HLA-B, HLA-C, HSBP1, ID1, ID2, ID3, IER2, IER3, IER5, IFITM2, IFITM3, IGFBP3, IGFBP7, IL11, IRF2BPL, ISCU, ISG15, ITGAE, ITM2B,
KRTAP1-5, LAMTOR5, LAPTM4A, LGALS1, LIF, LOC100288985, LOC100505584, LUM, LUZP6, MAFF, MAP1LC3B, MGST1, MIEN1, MIF, MIR22HG, MMP1, MRPL33, MRPL49, MRPS21, MT1HL1, MTCH1, MYDGF, MYL6, MYL6B, NCOA4,
NDUFA1, NDUFA11, NDUFA12, NDUFA13, NDUFA3, NDUFB10, NDUFB2, NDUFB4, NDUFB8, NDUFS5, NDUFS6, NEAT1, NEDD8, NID2, NME1-NME2, NPC2, NPTN, OST4, PAM, PARK7, PCYOX1, PET100, PFDN5, PGAM1, PGRMC1,
PLAT, PLK2, PLOD2, PMAIP1, POLR2L, PRDX1, PRDX4, PRDX5, PSAP, PSMB4, PTTG1IP, RAB13, RABAC1, RCN1, RFK, RGCC, RHOBTB3, RNASEK, RNF181, RPL11, RPL12, RPL13, RPL13A, RPL13AP6, RPL14,
RPL15, RPL17, RPL18, RPL18AP3, RPL19, RPL21, RPL22, RPL23A, RPL24, RPL26, RPL27A, RPL28, RPL29, RPL30, RPL31, RPL32, RPL34, RPL35, RPL36, RPL36A, RPL37, RPL37A, RPL38, RPL39, RPL41,
RPL8, RPL9, RPLP0, RPLP0P6, RPLP1, RPLP2, RPN2, RPS11, RPS12, RPS14P3, RPS15, RPS15A, RPS16, RPS17, RPS18, RPS19, RPS2, RPS20, RPS21, RPS23, RPS24, RPS25, RPS26, RPS27, RPS27L,
RPS28, RPS29, RPS3, RPS3A, RPS4X, RPS5, RPS6, RPS9, RPSA, RSRP1, S100A10, S100A11, SAP18, SAT1, SBDS, SDC4, SEC31B, SELENOF, SELENOM, SELENOW, SERINC1, SERPINB2, SERPINE2, SGK1, SH3BGRL,
SKP1, SLC16A4, SNHG1, SNHG19, SNHG6, SNHG8, SNRPD2, SNURF, SOD1, SRP14, SSR4, STOM, TCF21, TFPI2, TGFBI, TIMP1, TIMP2, TM4SF1, TMA7, TMBIM6, TMCO1, TMEM14C, TMEM47, TMEM50A, TMEM59,
TMSB10, TNFRSF10D, TOB1, TOMM7, TP53I3, TRAM1, TRIAP1, TRIM22, TWSG1, TXN, TXNDC17, UBA52, UBL5, UFC1, UQCR10, UQCR11, UQCRB, UQCRH, UQCRQ, VAMP3, VDAC2, VKORC1, WDR83OS, WFDC1, YBX1,
ZFAS1

Down-regulated or lower (274):
AARS1, ACTB, ACTG1, ACTG2, ACTN1, ACTN4, ACTR3, ADAMTS1, ANKRD13A, ANLN, ANP32B, ANXA2, ANXA6, APEX1, ARL6IP1, ARPC1A, ARPC3, ASNS, ATF4, ATP5F1A, ATP5F1C, ATXN10, AURKA, BCAT1, BNIP3,
BUB1B, BUB3, C1QBP, CALM2, CALR, CAP1, CAPN2, CAV1, CAVIN1, CCN1, CCNA2, CCNB1, CCT2, CCT5, CDC20, CDC25B, CDCA3, CDCA8, CDKN3, CENPW, CEP170, CEP55, CHAC1, CKAP4, CKS2,
CLDN11, CLIC1, CLIC4, CLTC, COL1A1, COL1A2, COL3A1, COL4A2, COL6A2, COL6A3, COPRS, CORO1C, CS, CSE1L, CTNNAL1, CTSC, CYTOR, DCAF6, DDIT4, DEK, DHX15, DLGAP5, DNMT1, DPYSL2, DYNC1I2,
DYNLL1, EEF1A1, EEF2, EIF2S2, EIF3CL, EIF3E, EIF4A1, EIF4EBP1, ENO1, ERH, ERRFI1, FABP5, FBL, FGF5, FLNA, FN1, FOSL1, FOXD1, FRMD6, FST, FZD7, GARS1, GAS6, GDI2, GJA1,
GMNN, GNG5, GOLPH3, GPX8, H2AZ1, H3-3B, H4C3, HAS2, HERPUD1, HK1, HMGA1, HMGB2, HMGN2, HMMR, HNRNPA1, HNRNPA3, HNRNPAB, HNRNPH1, HNRNPK, HSP90AA1, HSP90AB1, HSP90B1, HSPA5, HSPA8, HSPD1,
HSPE1, IARS1, ILF2, IPO7, ITGA5, ITGA6, KDELR2, KIF20A, KPNA2, KPNB1, LASP1, LDHA, LDHB, LOX, LOXL1, LOXL2, LPAR1, LRRC17, MAD2L1, MAP7D1, MARCKS, MEIS2, MELK, MIR100HG, MIR1244-3,
MORF4L2, MRFAP1, MRPL15, MRPL3, MSN, MT-ATP6, MT-CO1, MT-CO2, MT-ND3, MT-ND4, MTHFD2, MYOF, NDC80, NONO, NPM1, NUSAP1, ODC1, OXTR, PABPC1, PBK, PCBP1, PCLAF, PDCD10, PFN1, PFN2,
PHB2, PITPNB, PKM, PLIN3, PPA1, PPP1CC, PRC1, PRR11, PRRX1, PSAT1, PSMD14, PTBP1, PTGES3, PTMA, PTMAP5, PTP4A2, PTTG1, PTX3, PXDN, RAB1A, RAB8A, RAC1, RACGAP1, RACK1, RAD21,
RAN, RAP1B, RARS1, RASA1, RGMB, RNF4, RPL22L1, RPL3, RPL7A, RPS7, RRM1, RRM2, RRS1, RTN4, S100A16, S100A6, SACK1D, SACS, SEC13, SERBP1, SERPINE1, SERPINH1, SLBP, SLC20A1, SLC25A3,
SLC25A5, SLC25A6, SLC38A2, SMAGP, SMC4, SMS, SMURF2, SNHG16, SNRPB, SNRPD1, SNRPG, SPARC, SRP19, SRSF2, SRSF3, TAGLN2, TMEM158, TNC, TNFRSF12A, TOP2A, TPM4, TPX2, TRHDE, TUBA1A, TUBA1B,
TUBA1C, TUBB, TUBB2A, TUBB3, TUBB4B, TUBB6, UAP1, UBC, UBE2C, UBE2E3, UBE2S, UBE2T, UGCG, UHRF1, UHRF2, VCAM1, VEGFC, VIM, XPOT, YWHAE, YWHAG, YWHAQ, YWHAZ, ZWINT

Set: BPDE 41322 human GSE19510 sample 3377
Study: GSE19510
